# CRCGN015_MCF10A.WT.HP_24H:F15

Organism: Homo sapiens
Source: Harmonizome dataset Carcinogenome Chemical Perturbation Carcinogenicity Signatures
Set type: small molecule perturbation
Association: gene-small molecule perturbation associations by differential expression of gene following small molecule perturbation
Measurement: gene expression by L1000 assay

benzoic acid, sodium 11.27 um perturbation at 24 h in MCF10A.WT.HP (Carcinogenome)

Increased expression (52):
- PKN1 (protein kinase N1)
- ZNF586 (zinc finger protein 586)
- ADO (2-aminoethanethiol dioxygenase)
- KIF5C (kinesin family member 5C)
- UGDH (UDP-glucose 6-dehydrogenase)
- CLNS1A (chloride nucleotide-sensitive channel 1A)
- GNAI1 (G protein subunit alpha i1)
- ZNF134 (zinc finger protein 134)
- ZNF551 (zinc finger protein 551)
- TCTN1 (tectonic family member 1)
- THAP12 (THAP domain containing 12)
- RSF1 (remodeling and spacing factor 1)
- COMP (cartilage oligomeric matrix protein)
- ALG8 (ALG8 alpha-1,3-glucosyltransferase)
- AAMDC (adipogenesis associated Mth938 domain containing)
- NR1H2 (nuclear receptor subfamily 1 group H member 2)
- ZNF813 (zinc finger protein 813)
- EDEM1 (ER degradation enhancing alpha-mannosidase like protein 1)
- TCFL5 (transcription factor like 5)
- CCNF (cyclin F)
- CACNA2D3 (calcium voltage-gated channel auxiliary subunit alpha2delta 3)
- EMSY (EMSY transcriptional repressor, BRCA2 interacting)
- NRBF2 (nuclear receptor binding factor 2)
- PDIA5 (protein disulfide isomerase family A member 5)
- GCA (grancalcin)
- P2RY2 (purinergic receptor P2Y2)
- ZNF761 (zinc finger protein 761)
- DCUN1D4 (defective in cullin neddylation 1 domain containing 4)
- BAG4 (BAG cochaperone 4)
- GPM6B (glycoprotein M6B)
- PSTPIP2 (proline-serine-threonine phosphatase interacting protein 2)
- NARS2 (asparaginyl-tRNA synthetase 2, mitochondrial)
- PTX3 (pentraxin 3)
- PAAF1 (proteasomal ATPase associated factor 1)
- AGTPBP1 (ATP/GTP binding carboxypeptidase 1)
- TRIM6-TRIM34 (TRIM6-TRIM34 readthrough)
- CD302 (CD302 molecule)
- MPO (myeloperoxidase)
- TFCP2 (transcription factor CP2)
- ZNF329 (zinc finger protein 329)
- EIF4EBP1 (eukaryotic translation initiation factor 4E binding protein 1)
- SCCPDH (saccharopine dehydrogenase (putative))
- KBTBD11 (kelch repeat and BTB domain containing 11)
- PRRG4 (proline rich and Gla domain 4)
- ZNF189 (zinc finger protein 189)
- SPACA9 (sperm acrosome associated 9)
- TLCD3A (TLC domain containing 3A)
- APPL1 (adaptor protein, phosphotyrosine interacting with PH domain and leucine zipper 1)
- COQ8A (coenzyme Q8A)
- TBC1D12 (TBC1 domain family member 12)
- ZNF510 (zinc finger protein 510)
- GSR (glutathione-disulfide reductase)

Decreased expression (36):
- OXCT1 (3-oxoacid CoA-transferase 1)
- G3BP1 (G3BP stress granule assembly factor 1)
- ATP6V1D (ATPase H+ transporting V1 subunit D)
- EXOSC4 (exosome component 4)
- TENT4A (terminal nucleotidyltransferase 4A)
- GDF15 (growth differentiation factor 15)
- MOGAT1 (monoacylglycerol O-acyltransferase 1)
- WBP1L (WW domain binding protein 1 like)
- TRIB3 (tribbles pseudokinase 3)
- RHBDF2 (rhomboid 5 homolog 2)
- PSMA5 (proteasome 20S subunit alpha 5)
- COA7 (cytochrome c oxidase assembly factor 7)
- SMARCB1 (SWI/SNF related BAF chromatin remodeling complex subunit B1)
- IRS1 (insulin receptor substrate 1)
- PMM2 (phosphomannomutase 2)
- CD79B (CD79b molecule)
- CPED1 (cadherin like and PC-esterase domain containing 1)
- MRPL46 (mitochondrial ribosomal protein L46)
- UBE2O (ubiquitin conjugating enzyme E2 O)
- HMGXB3 (HMG-box containing 3)
- ISG20 (interferon stimulated exonuclease gene 20)
- RBX1 (ring-box 1)
- CHPF (chondroitin polymerizing factor)
- SARM1 (sterile alpha and TIR motif containing 1)
- PTCD1 (pentatricopeptide repeat domain 1)
- STAG3 (STAG3 cohesin complex component)
- PDE8B (phosphodiesterase 8B)
- ZNF219 (zinc finger protein 219)
- GNL1 (G protein nucleolar 1)
- RMDN3 (regulator of microtubule dynamics 3)
- ATP8B2 (ATPase phospholipid transporting 8B2)
- FOXK2 (forkhead box K2)
- IL21 (interleukin 21)
- CYP2A13 (cytochrome P450 family 2 subfamily A member 13)
- IL3RA (interleukin 3 receptor subunit alpha)
- GSTT4 (glutathione S-transferase theta 4)
